Set: NG25_Hs 766T
Species: Homo sapiens
Database: Harmonizome dataset Tahoe Therapeutics Tahoe 100M Perturbation Atlas
Description: NG25 perturbation in Hs 766T cell line (Tahoe Therapeutics)
Set type: drug perturbation
Association: gene-drug perturbation associations by differential expression of gene following drug perturbation
Measurement: gene expression by RNA-seq

Increased expression (100):
- LMO7 (LIM domain 7)
- PDLIM5 (PDZ and LIM domain 5)
- PALM2AKAP2 (PALM2 and AKAP2 fusion)
- MTSS1 (MTSS I-BAR domain containing 1)
- CD55 (CD55 molecule (Cromer blood group))
- NFATC2 (nuclear factor of activated T cells 2)
- RASAL2 (RAS protein activator like 2)
- TIMP3 (TIMP metallopeptidase inhibitor 3)
- MACF1 (microtubule actin crosslinking factor 1)
- PDE4D (phosphodiesterase 4D)
- ENO1 (enolase 1)
- HERC4 (HECT and RLD domain containing E3 ubiquitin protein ligase 4)
- INTS6 (integrator complex subunit 6)
- LDHA (lactate dehydrogenase A)
- EFNA5 (ephrin A5)
- IFITM1 (interferon induced transmembrane protein 1)
- ZSWIM6 (zinc finger SWIM-type containing 6)
- POTEF (POTE ankyrin domain family member F)
- MBNL1 (muscleblind like splicing regulator 1)
- MT2A (metallothionein 2A)
- SCD (stearoyl-CoA desaturase)
- PLEC (plectin)
- B2M (beta-2-microglobulin)
- SQSTM1 (sequestosome 1)
- EXT1 (exostosin glycosyltransferase 1)
- TXNIP (thioredoxin interacting protein)
- MSN (moesin)
- SLC35F3 (solute carrier family 35 member F3)
- TGM2 (transglutaminase 2)
- APLP2 (amyloid beta precursor like protein 2)
- ABL2 (ABL proto-oncogene 2, non-receptor tyrosine kinase)
- HMGA2 (high mobility group AT-hook 2)
- PCBP2 (poly(rC) binding protein 2)
- LRRFIP1 (LRR binding FLII interacting protein 1)
- PPP1R15A (protein phosphatase 1 regulatory subunit 15A)
- TPM3 (tropomyosin 3)
- ALCAM (activated leukocyte cell adhesion molecule)
- LAMC2 (laminin subunit gamma 2)
- FTH1 (ferritin heavy chain 1)
- DIAPH1 (diaphanous related formin 1)
- KLF5 (KLF transcription factor 5)
- RAI14 (retinoic acid induced 14)
- ANO1 (anoctamin 1)
- ZC3HAV1 (zinc finger CCCH-type containing, antiviral 1)
- HIVEP2 (HIVEP zinc finger 2)
- MYH9 (myosin heavy chain 9)
- EEF2 (eukaryotic translation elongation factor 2)
- IL1RAPL1 (interleukin 1 receptor accessory protein like 1)
- RPS12 (ribosomal protein S12)
- TSC22D1 (TSC22 domain family member 1)
- PICALM (phosphatidylinositol binding clathrin assembly protein)
- FNDC3B (fibronectin type III domain containing 3B)
- CDK6 (cyclin dependent kinase 6)
- PALLD (palladin, cytoskeletal associated protein)
- PLS3 (plastin 3)
- CAP1 (cyclase associated actin cytoskeleton regulatory protein 1)
- PODXL (podocalyxin like)
- RPL37 (ribosomal protein L37)
- GOLGB1 (golgin B1)
- ATP1B1 (ATPase Na+/K+ transporting subunit beta 1)
- IFIT3 (interferon induced protein with tetratricopeptide repeats 3)
- MCL1 (MCL1 apoptosis regulator, BCL2 family member)
- BCAR3 (BCAR3 adaptor protein, NSP family member)
- SLC2A1 (solute carrier family 2 member 1)
- SMAD3 (SMAD family member 3)
- HLA-E (major histocompatibility complex, class I, E)
- HIVEP1 (HIVEP zinc finger 1)
- KCNMA1 (potassium calcium-activated channel subfamily M alpha 1)
- SIK3 (SIK family kinase 3)
- ST3GAL6 (ST3 beta-galactoside alpha-2,3-sialyltransferase 6)
- RPS18 (ribosomal protein S18)
- DLGAP4 (DLG associated protein 4)
- LOC112694756 (uncharaterized LOC112694756)
- IFITM3 (interferon induced transmembrane protein 3)
- RIGI (RNA sensor RIG-I)
- ECE1 (endothelin converting enzyme 1)
- HELZ2 (helicase with zinc finger 2)
- PSD3 (pleckstrin and Sec7 domain containing 3)
- RNF217 (ring finger protein 217)
- CD44 (CD44 molecule (IN blood group))
- APP (amyloid beta precursor protein)
- HSP90AB1 (heat shock protein 90 alpha family class B member 1)
- ARIH1 (ariadne RBR E3 ubiquitin protein ligase 1)
- RACK1 (receptor for activated C kinase 1)
- IFI44L (interferon induced protein 44 like)
- BRIP1 (BRCA1 interacting DNA helicase 1)
- DOCK5 (dedicator of cytokinesis 5)
- ASAP1 (ArfGAP with SH3 domain, ankyrin repeat and PH domain 1)
- PLXNA2 (plexin A2)
- ACTN1 (actinin alpha 1)
- RPL3 (ribosomal protein L3)
- DOK5 (docking protein 5)
- IFIT2 (interferon induced protein with tetratricopeptide repeats 2)
- AMOTL1 (angiomotin like 1)
- CSMD2 (CUB and Sushi multiple domains 2)
- DNAJA1 (DnaJ heat shock protein family (Hsp40) member A1)
- ENO2 (enolase 2)
- AGO2 (argonaute RISC catalytic component 2)
- MAP4K4 (mitogen-activated protein kinase kinase kinase kinase 4)
- GNB1 (G protein subunit beta 1)

Decreased expression (100):
NAMPT, MEF2A, H1-0, RICTOR, GAPDH, ANLN, HSPA5, OGA, PTMA, NPEPPS, KDM3A, ERO1A, PDK3, KIAA1217, ARFGEF2, TPT1, ARL6IP1, YWHAZ, WSB1, RPS21, ZNF292, GOLGA4, NUCKS1, TNFRSF10D, RBPJ,
SPAG9, EMP1, DLG1, DENND4C, POLR2A, TOP2A, USP3, ALDH3A1, CLU, FHIP1A, UBE2V1, RBM39, RAB6A, RLF, HYCC2, ITCH, IRF2BP2, KDM6A, KDM5B, NT5C2, BRWD3, RPS24, MAP3K2, AHNAK, MARCHF6,
SKIC3, HELZ, LGR4, HERC3, IBTK, NUP58, NF1, VDAC1, RAB1A, FOSL1, PTPRJ, ARID4B, ARHGAP12, HIBADH, TRPC4AP, B4GALT5, ANKRD10, ZMYM2, GARS1, AP3B1, STC1, CNOT2, GPCPD1, RNF145, TRA2A,
KCMF1, HSD17B2, FNDC3A, COG5, CD47, HSP90B1, PNISR, NR3C1, TFG, PRELID2, ITGA6, QKI, CUL4B, NFIA, CAPZA1, IGF2, SLC25A37, CENPF, SUCO, FAM13A, SERPINE1, CSE1L, YBX3, ABI3BP, SBF2
